CRCGN011_HEPG2_24H:N07
Homo sapiens, Harmonizome dataset Carcinogenome Chemical Perturbation Carcinogenicity Signatures

roxarsone 39.8 um perturbation at 24 h in HEPG2 (Carcinogenome)

Set type: small molecule perturbation
Association: gene-small molecule perturbation associations by differential expression of gene following small molecule perturbation
Measurement: gene expression by L1000 assay

Increased expression (19):
- AMDHD2 (amidohydrolase domain containing 2)
- C2CD2 (C2 calcium dependent domain containing 2)
- PPARG (peroxisome proliferator activated receptor gamma)
- MYLK (myosin light chain kinase)
- BACE2 (beta-secretase 2)
- PPP1R13B (protein phosphatase 1 regulatory subunit 13B)
- GSTZ1 (glutathione S-transferase zeta 1)
- CHN1 (chimerin 1)
- SSBP2 (single stranded DNA binding protein 2)
- KIF5C (kinesin family member 5C)
- COQ8A (coenzyme Q8A)
- HSPA1A (heat shock protein family A (Hsp70) member 1A)
- RNF167 (ring finger protein 167)
- GPER1 (G protein-coupled estrogen receptor 1)
- MAGEA6 (MAGE family member A6)
- FASTKD5 (FASTK mitochondrial RNA regulator 5)
- COPS7A (COP9 signalosome subunit 7A)
- ARHGAP1 (Rho GTPase activating protein 1)
- RAB20 (RAB20, member RAS oncogene family)

Decreased expression (24):
CCNB2 CCNB1 DUSP6 LDHD UBE3C CD320 LAP3 BLVRA KDM3A RRP12 GNAS MACF1 OXA1L FGFR4 HMGCS1 IFRD2 NVL LGMN WASHC4 SUPV3L1 MAGI1 MN1 MAPK9 KIF15
